Organism: Mus musculus
Source: Enrichr library Gene Perturbations from GEO
Set type: genes differentially expressed after knockdown, knockout, mutation or overexpression of the named gene
Resource: http://www.ncbi.nlm.nih.gov/geo/

Up-regulated or higher (222):
Cyp1a2, Rps3a1, Kmt5a, Ube2r2, Gstm1, Cyp2c50, Inpp4a, Rps27rt, Dclre1a, Cdo1, Tcn2, Agt, Ngef, Rps17, Jund, Cyp2e1, Cog6, Rps3, Dnaaf10, Polr2a, Rpl21, Snrpb, Rnf149, Pah, Rpl5,
Adrb3, Hspa9, Rpl36, Pcp4l1, Serpina1c, Gabarapl1, Rplp1, Rps5, Mia2, Serpina1b, Rae1, Btg2, Eef1a1, Rps6, Gc, Mt2, Gm15772, Chchd10, Rpl7, Sdhd, App, Rps15a, Alb, Fmo3, Serpina3n,
Enpp2, Abcc3, Rps28, Ces1d, Alas1, Ahcy, F5, Ugp2, Rps2, Cox7a2, Hsd11b1, Ybx1, Hgfac, Gnai2, Rbm17, Ugt1a10, Apoa2, Gm6570, Ndufa7, Clmb, Fh1, Clk1, Cyp2d26, Igkv6-23, Acaa2,
Apom, Cyp2b9, Rpl19, Rps27a, Rpl13, Hba-a2, Ahsg, Sun2, Il1rn, Hebp1, MARC2, Rnf141, Cyp2b10, Apoh, Gstt1, Sult2a2, Lbp, Naxe, Rpl28, Rps24, Tpt1, Plk3, Vamp8, Apoc4, Cyp2a5,
Nucleolin, Cyp4a10, Cps1, Serpina1e, Hsd17b11, Fbxo21, Stbd1, Mpc2, Sgta, Retreg1, Fdft1, Lgals1, Uox, Igfbp1, Rpl7a, Dnpep, Pigr, Trim28, Cox7c, Slc23a2, Rack1, Fga, Npc1, Apoc1, Hmgn1,
Tef, Cyp2c39, H2-Aa, Pck1, Gstm3, Ptp4a1, Mia3, Uqcrq, Scarb1, Cd74, Cd63, H19, Rps10, Rpl10, Gnpnat1, Rps4x, Nrbp2, Serpina6, Gstt2, Tdo2, Tat, Itih2, Rgs16, Aco2, Lpl,
Inmt, Afm, Dcn, Cyp2c38, Cyp3a11, Rarres2, Agxt, Nr1i3, Idh2, Rnf10, Rps7, Aopep, Kng1, Aldob, Gm11353, Arhgdia, Cnn3, Rpl41, Pla2g12a, Apoa1, Rpl6, Rabac1, Slc2a2, Gsta2, Igfbp2,
Itih3, Gsk3a, Rnase4, Igkc, Rps11, Ftl1-ps2, Rps23, Gnmt, Slc7a2, Anxa6, Rpl3, Hao2, Rbp4, Rpl34, Rpl27a-ps4, Ccl9, Rps18-ps6, Atp5mj, Ctsl, Epn1, Smoc1, Pon1, Hrg, Herpud1, Apoe,
Rps16-ps2, Cyp2b13, Ogdh, Aass, Rps26, Acadm, Tent5a, Rpl37, Adh1, Rpl8, Ndufv1, U2af2, Cyp3a16, Eif1, Cyp4a14, Pcdha12, Ang, Rpl23a, Cyb5a, Cyp4a32, Rpl27a, Mt1

Down-regulated or lower (378):
Atp5f1a, Cyp2d10, Akr1a1, Keg1, Laptm4a, Nherf1, Apoc2, Idi1, Aldh1a7, Akr1c6, Pdia3, Cd302, Aox1, Psmd6, Selenof, Cfhr1, Rab18, Ces3a, Pcyt2, Pomp, Itih4, Ppara, H2-K1, Pdha1, Arf1,
Atp5mk, Dct, Aqp8, Fgg, Mup1, Cpt2, Hagh, Adk, Dbi, Gnas, Mup5, Pgk1, Cd164, Oaz1-ps, Hsp90ab1, Ddc, Chuk, Gclc, Slc22a1, Ifi27, Cfi, Ppib, Hamp, Fggy, Lonp2,
Psma4, Elob, Gcdh, Fads1, Msrb1, Cfhr4, Slc31a1, Me1, Cfhr2, Vtn, Fasn, Ssr3, Ltbr, Arg1, Orm1, Pdhb, Manf, Serpinc1, Nit2, Ttr, Ebp, Apof, Mcfd2, Ppia, Ephx1,
Prdx6b, Abcd3, Serpina12, Tsc22d1, Qdpr, Prdx5, Reep6, Aldh2, Ghr, Tfpi2, Fbp1, Bhmt, Cpn1, Igf1, Aldh1a1, Itm2b, Gcgr, Phyh, Cd1d1, Rmnd5a, Uqcr11, Iigp1, Ppp2r5c, Tle5, Serpina3c,
Bhmt2, Ubc, Ugt2b34, Rgn, Mid1ip1, Slc25a1, Orm2, Tkt, Cyp3a13, Hdlbp, Gstz1, Hsd17b4, Serpina10, Nat8f1, Ube2l3, Sec61b, LOC100504882, Glo1, Cyp2f2, Atf5, Gclm, Ran, Phlda1, Pter, Tmed7,
Pcbd1, Hsd17b2, Sigmar1, Rab9, Pgm2, Tmem205, Cyb5b, Perp, Pltp, Isoc1, Ndrg2, Comt, C8g, C4a, Pcyox1, Elovl6, Cyp2c70, Clu, Fah, Mup7, Eif3c, Lamp2, Dmgdh, Cebpa, Mbl2,
Plbd1, Ly6a, Gck, Elovl5, Serping1, Prdx6, Lactb2, Aldh9a1, Morf4l2, AW112010, Trp53inp2, Aldh7a1, Txn1, Ppa1, Rab5a, Lrg1, Acsl5, Acly, C3, Lipc, Fkbp4, Hspa5, Tfr2, Mgst1, Cat,
Apoa4, Ahcyl1, Rnasek, Slc35b1, LOC100048884, Ldlr, Otc, Psmc2, Tuba1b, Sec14l2, Rpl22l1, Hmgcs1, Pzp2, C4bp, Serpina3k, Serinc3, Mup3, Cyc1, Tlcd4, Pcbp1, Gpd1, Prdx3, Cyb5r3, Scp2, Cfh,
Masp1, Pja1, Elovl2, Cela1, H2-L, F9, Errfi1, Fkbp8, Cd1d2, Pklr, Slc25a20, Dnaja1, Apcs, Ceacam1, Hmgcs2, Srpra, Cyp2d12, Ldha, Fdps, H1f0, Slc6a13, Esd, Hsd17b12, Cryz, Hgd,
Serpind1, Sdhc, Slc26a1, Dap, Fabp2, Ormdl3, Raet1a, Slc25a15, Igfals, C9, Apob, H2-Q2, Mbl1, Hbb-b1, Aadac, Xbp1, Scd1, Jtb, Bkgd, Lgals9, Calm1, F12, Ephx2, Acaa1b, Mug2,
Id2, Slc35d1, Amy1, Cyp4a12b, Cyp8b1, Hif1a, Mup4, Alas2, Dstn, Serp1, Azgp1, Lifr, Pdia4, Ambp, Sec61g, Krt8, Arpc2, S100a10, Hsd3b7, Ndfip1, Srebf1, Tymp, Slc22a28, Asgr1, Plin2,
Plg, Gpam, Cyp2c67, Hsd3b2, H2-D1, Gjb1, Gng5, Hsd3b5, Cyp3a25, Kdelr1, BC004004, Hopx, Sec61a1, Hsp90b1, Psmc6, Cyp4v3, Snx3, Hibadh, Ces2g, Hpn, Inhca, Slc25a25, Xpr1, Actb, Pttg1ip,
Ca3, Fabp1, H2-Q7, H2-K2, Ugt2b5, Timm23, Tram1, Ly6e, Egfr, Grhpr, Cyp7b1, Gabarap, Gm3724, Hpx, G6pc1, Acox1, Prdx1, Upp2, Gorasp2, Aifm1, Chpt1, Saa2, Abcb4, Idh1, Mug3-ps,
Cideb, Ei24, Lrrc59, Ugdh, Serpinf1, Abcg2, Tmem176a, Sumo3, Marchf6, Thrsp, Myl12b, Mug1, Hc, Cyp2a12, Fgb, Gapdh, F2, B2m, Rnf5, Rnaset2a, Pemt, Pgrmc1, Sc5d, Csad, Ifitm3,
Psma3, Wfdc21, Tars1, Itih1, Grina, Cp, Akr1c13, Fpgs, H2-Q10, Chchd3, Rdh7, Slc22a30, H2bc4, Dhrs1, Lamp1, Psen2, Zfand6, Adipor2, Slc10a1, Tuba1c, Gjb2, Rnf11, Ctnnb1, Skp1, Suclg2,
GM19491, Rdh11, Ptms

Gene set: Pou1f1 Snell mutant PIT1-dw mouse GSE3129 sample 1728
Study: GSE3129
